Organism: Homo sapiens
Source: Enrichr library LINCS L1000 Chem Pert
Set type: genes differentially expressed after treatment with a drug or compound
Resource: https://clue.io/

Up-regulated or higher (73):
- AASS (aminoadipate-semialdehyde synthase)
- ARHGEF3 (Rho guanine nucleotide exchange factor 3)
- ARL6IP1 (ARL6 interacting reticulophagy regulator 1)
- B9D2 (B9 domain containing 2)
- BSPRY (B-box and SPRY domain containing)
- C5 (complement C5)
- C5orf15 (chromosome 5 open reading frame 15)
- CCKAR (cholecystokinin A receptor)
- CCL25 (C-C motif chemokine ligand 25)
- CD44 (CD44 molecule (IN blood group))
- CDC14A (cell division cycle 14A)
- CEP104 (centrosomal protein 104)
- CEP76 (centrosomal protein 76)
- CHRNA5 (cholinergic receptor nicotinic alpha 5 subunit)
- CLEC16A (C-type lectin domain containing 16A)
- CPD (carboxypeptidase D)
- DICER1 (dicer 1, ribonuclease III)
- DNAJC6 (DnaJ heat shock protein family (Hsp40) member C6)
- DTL (denticleless E3 ubiquitin protein ligase adapter)
- ELF5 (E74 like ETS transcription factor 5)
- FOXC2 (forkhead box C2)
- GINS3 (GINS complex subunit 3)
- HAVCR1 (hepatitis A virus cellular receptor 1)
- HIGD1B (HIG1 hypoxia inducible domain family member 1B)
- HIGD2A (HIG1 hypoxia inducible domain family member 2A)
- HLF (HLF transcription factor, PAR bZIP family member)
- HNF4G (hepatocyte nuclear factor 4 gamma)
- HNRNPA3 (heterogeneous nuclear ribonucleoprotein A3)
- HSP90B1 (heat shock protein 90 beta family member 1)
- HSPH1 (heat shock protein family H (Hsp110) member 1)
- HUS1 (HUS1 checkpoint clamp component)
- IDH3B (isocitrate dehydrogenase (NAD(+)) 3 non-catalytic subunit beta)
- IER3IP1 (immediate early response 3 interacting protein 1)
- IGHM (immunoglobulin heavy constant mu)
- KERA (keratocan)
- KNL1 (kinetochore scaffold 1)
- LINC00312 (long independently transcribed non-coding RNA 312)
- LMO4 (LIM domain only 4)
- LMX1B (LIM homeobox transcription factor 1 beta)
- LRPAP1 (LDL receptor related protein associated protein 1)
- MAP2K2 (mitogen-activated protein kinase kinase 2)
- MEIS3P1 (Meis homeobox 3 pseudogene 1)
- MELK (maternal embryonic leucine zipper kinase)
- MPIG6B (megakaryocyte and platelet inhibitory receptor G6b)
- MT1G (metallothionein 1G)
- MTMR7 (myotubularin related protein 7)
- NBR1 (NBR1 autophagy cargo receptor)
- NCR3 (natural cytotoxicity triggering receptor 3)
- NR0B1 (nuclear receptor subfamily 0 group B member 1)
- NR0B2 (nuclear receptor subfamily 0 group B member 2)
- NR4A2 (nuclear receptor subfamily 4 group A member 2)
- NREP (neuronal regeneration related protein)
- PAX4 (paired box 4)
- PHGDH (phosphoglycerate dehydrogenase)
- PLCE1 (phospholipase C epsilon 1)
- PLXNB2 (plexin B2)
- PPFIBP2 (PPFIB scaffold protein 2)
- PPIA (peptidylprolyl isomerase A)
- PRKD3 (protein kinase D3)
- PTGDR (prostaglandin D2 receptor)
- PTGES (prostaglandin E synthase)
- PTK2B (protein tyrosine kinase 2 beta)
- PTMA (prothymosin alpha)
- PTPN22 (protein tyrosine phosphatase non-receptor type 22)
- RAD50 (RAD50 double strand break repair protein)
- SIGLEC8 (sialic acid binding Ig like lectin 8)
- TADA3 (transcriptional adaptor 3)
- TBC1D1 (TBC1 domain family member 1)
- TCP11L1 (t-complex 11 like 1)
- UBE3B (ubiquitin protein ligase E3B)
- UTP14A (UTP14A small subunit processome component)
- VWA7 (von Willebrand factor A domain containing 7)
- ZNF586 (zinc finger protein 586)

Down-regulated or lower (108):
ZSCAN12 API5 CLOCK EGFR CD55 AQP8 BRF1 STAT5B AK2 ABCC8 RNH1 ILK CCDC40 CCDC33 ARHGAP35 CPOX RRN3 FUBP1 ASMT RAB31 AAK1 GATA4 CDC42BPA ACO2 NELFB
MIR9-1HG CLN3 AKR1C1 ZZEF1 CLDN18 CHN2 DLG4 BHLHE40 ZSCAN16 CSNK2A1 CRB1 TLR4 CPS1 ACAT1 DCP1A ATP6V0C ELAVL1 ARID5B CTSE EHMT1 HDAC6 FAM153A ACSL1 NPEPL1 FLOT1
PGAP4 CCDC15 ACSBG1 CLEC7A CYP2A7 SMNDC1 ASAP3 APPBP2 BLNK CLN5 REX1BD PCM1 PUM2 BNIP3L BLOC1S1 MTCL1 COL18A1 GRIN1 ARHGAP33 HESX1 FMO2 DNAJB1 CPNE6 SGF29 HROB
GRM5 HLA-DQB1 CCN2 C2orf72 GPAA1 HTR3A AURKA ATP6V1C1 ZNF821 USP22 EDEM2 ZYX COPB2 CA4 ARF4 COMT RITA1 IPO9 CASP10 METRN ACTR5 ATXN7L1 CCL5 ATP2A3 ABCC6
FAM13A HBB DCPS PIK3R4 RXYLT1 CSPG4 CACNB1 EIF5A

Gene list: CPC010 HCC515 6H-mw-ras12-10.0
